ANKLE2
Homo sapiens, Harmonizome dataset CM4AI KOLF21J CRISPRi Gene Perturbation Atlas

ankyrin repeat and LEM domain containing 2. This gene encodes a member of the LEM family of inner nuclear membrane proteins. The encoded protein functions as a mitotic regulator through postmitotic formation of the nuclear envelope. Mutations in this gene cause morphology defects in the nuclear envelope and BAF hyperphosphorylation. [provided by RefSeq, Mar 2014] (NCBI Entrez Gene Database, 23141)

Set type: gene perturbation
Association: gene-gene perturbation associations by differential expression of gene A following perturbation of gene B
Measurement: gene expression by RNA-seq

Increased expression (316):
OPTC, VCX, KBTBD11, SLC28A1, FAM50B, UVRAG, SLC5A10, MYZAP, CDH22, MOK, PLSCR2, GJD3, MYCT1, F10, SOX30, LSMEM2, STOML3, DNAH1, LRRC19, ZDHHC11B, PKD1L1, TNK2, CD22, NAGPA, CD7,
FADS6, SLC45A1, ZNF597, MYO16, MRC1, DNAAF6, COL8A1, ART4, PCGF6, ACSL3, APOC1, MEP1B, ISM1, ZNF669, CPNE2, DYRK1A, SERPINE1, COLEC11, PLIN1, CHRND, C1orf53, NYAP1, KLRC1, SLC26A3, PI15,
LY86, FOLR1, ZNF492, ACTG2, GGNBP2, CD6, IKBKB, TRIM17, ORAI3, PCDHGB3, SUSD2, TTLL2, PDE3A, TSC22D3, BAAT, ABCG5, DRP2, PTGER3, ZNF555, PRLR, SHISA2, RAB21, KIAA2012, ZNF324B, HCRTR2,
ALPK2, SLC23A3, HORMAD2, TBX15, PPP1R1A, DRICH1, OSR2, SH2D6, C1orf146, ACCS, CCL2, TKTL1, C6orf58, SULT1A2, SIGLEC1, TAS2R1, MID2, SRP68, ARHGDIG, AGA-DT, ACER1, UNC5CL, FMO5, PROC, NHLH1,
ASB5, BDKRB2, PELI3, MAGIX, KCND1, ZNF705A, BAALC, ARL14EPL, NDP, SYT15, IQGAP1, MGAT4D, PLEKHA2, PHF11, C17orf114, PVALEF, MINDY4B, MUCL3, ATP5MGL, KASH5, AJM1, CARMIL3, PLAAT2, DERPC, ODAD1,
MISP3, MARS1, RAG2, SUDS3, PNLIPRP2, WDR93, MMD2, BRSK2, TMEM235, FAM178B, AMHR2, MRPL2, VIT, PCDHB10, TLE6, PLCXD2, PRB2, PCDHB14, SCRG1, LIPC, OR2A1, NCAN, ERAS, TPTE, LEF1,
SLC45A2, ASIC1, GDF7, PHTF1, ZAR1L, HAL, TAS1R1, BARX1, TACR2, CACNG4, CCR9, SLC12A3, C1QL3, C1QL2, CCK, ARHGEF38, SH3TC2, ZNF99, CASS4, IL21R, GOLGA6A, HPD, LAIR1, KCNF1, CLEC4C,
CKS2, APELA, CGB7, PHF2, COX6C, SERPINA5, SRRT, TGFB1I1, PTPN22, AQP4, PHYHIP, GSTT2B, CLEC7A, LRRC36, STAB1, MORC1, BAIAP3, CCDC158, LRRC46, LRRC43, CSNK1A1, SHOX2, ERICH4, DNAH12, CEBPA,
RAD51AP2, HSD17B13, CALR3, SNCAIP, MAT1A, CLEC18B, CLEC18A, MAP1B, SMPD2, SMPD1, DRC7, TEX29, ZNF304, SLC17A6, GOLGA8K, PDK4, SEZ6L, CFB, ART3, CHST5, INPP4A, CNR1, RSPH9, TF, FCRLB,
FERMT3, VAV1, B9D2, PLCD4, FAT1, IFI35, CDH26, MOBP, NOTCH4, RASA4, EXD1, ESPNL, SAMD4A, ITGA8, KRT15, C16orf86, ARSH, RAMP3, ZNF286A, PCDHGA12, PCDHGA11, PRSS22, METTL21C, GRM1, CD38,
WNK4, NPC1L1, GHRH, OTX1, NEUROD1, CACNG3, ASCL2, LPA, ARHGEF25, SUSD5, IFI6, ADAT3, LRRIQ4, NPIPA1, HBM, SLC43A2, DIO1, ADH4, CLCN2, LDHC, MYL3, TPPP, NMUR1, SLC22A6, IL18R1,
MROH2A, C2CD2L, PAG1, ZBED6, ATP6V0C, APOL1, GPBAR1, RNF224, RNF222, DEFB134, FUT3, MST1, NUTM2F, ADIRF, ACKR4, OR13A1, VAPA, AJAP1, FCN3, ONECUT3, GALNT15, MSANTD1, SHBG, PGPEP1L, ZPLD1,
PADI4, TRAF3IP3, GREM2, SHISA3, OR51I1, NELL1, ALLC, CDC27, STARD3, PTPN6, MELK, PIGQ, NPHS1, FRAT2, CHST14, SF3B5

Decreased expression (123):
- COL4A4 (collagen type IV alpha 4 chain)
- SLC25A42 (solute carrier family 25 member 42)
- TK2 (thymidine kinase 2)
- PAFAH2 (platelet activating factor acetylhydrolase 2)
- ZNF142 (zinc finger protein 142)
- SMAP2 (small ArfGAP2)
- LOXL3 (lysyl oxidase like 3)
- ACTN3 (actinin alpha 3)
- PRPF40B (pre-mRNA processing factor 40B)
- MGAT2 (alpha-1,6-mannosyl-glycoprotein 2-beta-N-acetylglucosaminyltransferase)
- RASEF (RAS and EF-hand domain containing)
- RNF44 (ring finger protein 44)
- ZNF140 (zinc finger protein 140)
- SERPINI1 (serpin family I member 1)
- TCL1B (TCL1 family AKT coactivator B)
- SHISA4 (shisa family member 4)
- TDRD5 (tudor domain containing 5)
- ZNF687 (zinc finger protein 687)
- MYO1H (myosin IH)
- BSPRY (B-box and SPRY domain containing)
- ADAMTSL1 (ADAMTS like 1)
- DIP2C (DIP2 acetate--CoA ligase C (putative))
- SIK2 (salt inducible kinase 2)
- JMJD7 (jumonji domain containing 7)
- ZSCAN23 (zinc finger and SCAN domain containing 23)
- FGFR3 (fibroblast growth factor receptor 3)
- PLPP7 (phospholipid phosphatase 7 (inactive))
- TMEM35B (transmembrane protein 35B)
- USP4 (ubiquitin specific peptidase 4)
- MACROD2 (mono-ADP ribosylhydrolase 2)
- IFITM1 (interferon induced transmembrane protein 1)
- CNGA1 (cyclic nucleotide gated channel subunit alpha 1)
- TPRG1L (tumor protein p63 regulated 1 like)
- TPM2 (tropomyosin 2)
- MYRFL (myelin regulatory factor like)
- TCEAL5 (transcription elongation factor A like 5)
- ELOVL1 (ELOVL fatty acid elongase 1)
- MRRF (mitochondrial ribosome recycling factor)
- PDE8B (phosphodiesterase 8B)
- H2BC11 (H2B clustered histone 11)
- LIN28B (lin-28 RNA binding posttranscriptional regulator B)
- ATP2B2 (ATPase plasma membrane Ca2+ transporting 2)
- FBXL6 (F-box and leucine rich repeat protein 6)
- PLEKHG5 (pleckstrin homology and RhoGEF domain containing G5)
- SIK1 (salt inducible kinase 1)
- ENPEP (glutamyl aminopeptidase)
- KALRN (kalirin RhoGEF kinase)
- MFSD1 (major facilitator superfamily domain containing 1)
- CAPN15 (calpain 15)
- REXO1 (RNA exonuclease 1 homolog)
- SLC15A3 (solute carrier family 15 member 3)
- TELO2 (telomere maintenance 2)
- PGP (phosphoglycolate phosphatase)
- CA4 (carbonic anhydrase 4)
- HSBP1L1 (heat shock factor binding protein 1 like 1)
- PPP1R37 (protein phosphatase 1 regulatory subunit 37)
- CBX7 (chromobox 7)
- UBE2D4 (ubiquitin conjugating enzyme E2 D4)
- FLVCR2 (FLVCR choline and putative heme transporter 2)
- FOXRED1 (FAD dependent oxidoreductase domain containing 1)
- RAB40B (RAB40B, member RAS oncogene family)
- TPRG1 (tumor protein p63 regulated 1)
- CST6 (cystatin E/M)
- ICAM3 (intercellular adhesion molecule 3)
- SLC29A3 (solute carrier family 29 member 3)
- PLAC8L1 (PLAC8 like 1)
- ANP32B (acidic nuclear phosphoprotein 32 family member B)
- CHCHD2 (coiled-coil-helix-coiled-coil-helix domain containing 2)
- VWF (von Willebrand factor)
- ZNF276 (zinc finger protein 276)
- PLD2 (phospholipase D2)
- SLC25A51 (solute carrier family 25 member 51)
- COL28A1 (collagen type XXVIII alpha 1 chain)
- NKAIN4 (sodium/potassium transporting ATPase interacting 4)
- FNIP1 (folliculin interacting protein 1)
- CEP152 (centrosomal protein 152)
- NDEL1 (nudE neurodevelopment protein 1 like 1)
- TRAM1L1 (translocation associated membrane protein 1 like 1)
- DDIT3 (DNA damage inducible transcript 3)
- GPR157 (G protein-coupled receptor 157)
- GABRG2 (gamma-aminobutyric acid type A receptor subunit gamma2)
- SKAP2 (src kinase associated phosphoprotein 2)
- VSNL1 (visinin like 1)
- ARHGAP42 (Rho GTPase activating protein 42)
- H2AC11 (H2A clustered histone 11)
- PXDC1 (PX domain containing 1)
- OR4D1 (olfactory receptor family 4 subfamily D member 1)
- SPMIP2 (sperm microtubule inner protein 2)
- C1QTNF7 (C1q and TNF related 7)
- FPR3 (formyl peptide receptor 3)
- MYLK3 (myosin light chain kinase 3)
- NTMT2 (N-terminal Xaa-Pro-Lys N-methyltransferase 2)
- GRAMD2A (GRAM domain containing 2A)
- CALY (calcyon neuron specific vesicular protein)
- VSIG1 (V-set and immunoglobulin domain containing 1)
- TBKBP1 (TBK1 binding protein 1)
- GRID1 (glutamate ionotropic receptor delta type subunit 1)
- FBXW10 (F-box and WD repeat domain containing 10)
- KCNAB3 (potassium voltage-gated channel subfamily A regulatory beta subunit 3)
- PADI2 (peptidyl arginine deiminase 2)
- PRODH (proline dehydrogenase 1)
- NGF (nerve growth factor)
- SLC3A1 (solute carrier family 3 member 1)
- ZP3 (zona pellucida glycoprotein 3)
- ZNF324 (zinc finger protein 324)
- SLC24A4 (solute carrier family 24 member 4)
- CBFA2T3 (CBFA2/RUNX1 partner transcriptional co-repressor 3)
- NBPF8 (NBPF member 8)
- GHDC (GH3 domain containing)
- AGAP5 (ArfGAP with GTPase domain, ankyrin repeat and PH domain 5)
- COL6A5 (collagen type VI alpha 5 chain)
- EMILIN3 (elastin microfibril interfacer 3)
- IL11 (interleukin 11)
- COL4A5 (collagen type IV alpha 5 chain)
- HES4 (hes family bHLH transcription factor 4)
- P2RY11 (purinergic receptor P2Y11)
- CRHR1 (corticotropin releasing hormone receptor 1)
- ACAN (aggrecan)
- SIGMAR1 (sigma receptor chaperone 1)
- BLOC1S5 (biogenesis of lysosomal organelles complex 1 subunit 5)
- CKMT1A (creatine kinase, mitochondrial 1A)
- FBXW10B (F-box and WD repeat domain containing 10B)
- YPEL1 (yippee like 1)
